CRCGN016_MCF10A.WT.HP_24H:O18
Homo sapiens, Harmonizome dataset Carcinogenome Chemical Perturbation Carcinogenicity Signatures

cyanazine 10.93 um perturbation at 24 h in MCF10A.WT.HP (Carcinogenome)

Set type: small molecule perturbation
Association: gene-small molecule perturbation associations by differential expression of gene following small molecule perturbation
Measurement: gene expression by L1000 assay

Increased expression (12):
OXSR1, MAPKAPK5, TBPL1, HBA1, KLHL9, CCL2, CHAC1, CGRRF1, AGR2, GARRE1, SNCA, TXNL4B

Decreased expression (8):
MAPK13 HMG20B HSPA8 ATF5 PPP2R3C BASP1 NPDC1 ERBB2
